Organism: Homo sapiens
Source: Harmonizome dataset CM4AI KOLF21J CRISPRi Gene Perturbation Atlas
Set type: gene perturbation
Association: gene-gene perturbation associations by differential expression of gene A following perturbation of gene B
Measurement: gene expression by RNA-seq

Increased expression (238):
IL22RA2, PDE3B, PTGFR, SFTPB, TNFRSF4, TMEM71, OR2AJ1, KHDC3L, SOWAHB, SPDYE11, CPLX3, ANKRD34A, TRIM73, MAGEA2, GPR151, HES3, APLN, GJB3, DAPP1, ARHGAP36, NFAM1, SLC30A2, C19orf67, ZAP70, AIPL1,
RNF39, NLRP6, ANGPTL3, SLX1B, SLX1A, TGM6, TTC36, CYP3A43, TEX38, TMPRSS13, HTR4, ASCL1, GPD1, FGF9, CCDC87, CCDC83, PRSS21, EBI3, CTAG2, GRM6, ANXA2R, CD3D, OR6B1, TMEM156, LRTM3,
SLC1A7, ACSL5, ADRB1, OR51M1, UGT2B7, GATA2, CSAG2, LTK, IL16, PRG4, C9orf43, CLDN16, COXFA4L2, ZC3H11C, FAM240C, H2BK1, H4C15, GLYATL1B, ACP4, TENT5D, KASH5, GBP3, PCDHGC3, SAA4, UTS2,
SLC35D3, TAS2R5, HNF4A, HLF, SLFN11, CST11, CD6, LY86, TREM1, RAB9B, PCDHA3, GGT5, NR0B1, GSC, TCF23, C1QTNF9, AWAT1, CYP3A4, MSX2, OR51B5, PIK3CG, MAGEB3, SERPINA12, SLC13A2, CAMK2A,
WFDC8, ADAM2, C11orf16, SLC38A3, MEFV, TREH, APOC4, LGALS12, CYSLTR1, SLC13A1, CDC20B, CST4, SERPINB12, GRK1, THTPA, BTNL3, TRIM7, TRIM50, IRGM, TTC9B, P2RX2, PDZRN4, FBXO40, C8G, BEAN1,
SMIM23, MAGED4B, PDCD1LG2, PRSS33, ZCCHC12, DRD5, SHISA8, EVPLL, PRH2, P2RY13, IL19, PCDH12, HOPX, GFRAL, NKX6-2, GALNT15, DMTN, FOSB, CSF2RB, LY6G6C, ZMYND15, ZNF474, OR3A1, OR9Q1, GOLGA8R,
PCDHGB5, NTSR2, CLCA1, PATE1, PPEF2, ADGRF1, DMRTB1, SUN3, C9orf57, DBX2, MAPK11, PRSS54, TEX28, GRIN1, GFI1B, KLHDC1, SPATA19, PCDHGB2, RIPK3, LRRN4, KCNA2, POU4F1, CH25H, FKBP1C, AP5S1,
AKR1C1, GOLGA6C, PDCL2, PSMC3IP, ATPAF1, KLC4, ANKRD13D, ASXL3, CAND1, MYADM, FBXO2, SOAT1, CFAP95, CELF2, IL12A, PARVG, NOL3, ZNF773, PTPN20, MRPL15, ANGPT4, HDAC11, DORIP1, POFUT2, UBAP1,
SAMD14, CFAP53, PCM1, ZSWIM9, FGF1, STX3, NDUFB5, PNLDC1, RIPOR2, KLHL28, CHCHD6, ITGA7, CLCN1, KY, MCCC2, FOXN3, WDPCP, TMEM127, ETAA1, RAMP2, RCN1, CREBRF, SMARCAL1, SNAP23, CASP3,
BAIAP2, BAG4, DCXR, UPRT, AMH, FOS, FANCC, TAF6, CDK19, PCOLCE2, BMP2K, H2AC16, DPYSL4

Decreased expression (110):
- ASB17 (ankyrin repeat and SOCS box containing 17)
- TRIM15 (tripartite motif containing 15)
- MUC6 (mucin 6, oligomeric mucus/gel-forming (gene/pseudogene))
- RAX (retina and anterior neural fold homeobox)
- FAM177B (family with sequence similarity 177 member B)
- MYCT1 (MYC target 1)
- RAB21 (RAB21, member RAS oncogene family)
- MAMDC4 (MAM domain containing 4)
- KCNK9 (potassium two pore domain channel subfamily K member 9)
- LRRC43 (leucine rich repeat containing 43)
- CD68 (CD68 molecule)
- LGALS2 (galectin 2)
- PROM2 (prominin 2)
- CSF3R (colony stimulating factor 3 receptor)
- PCDHGA12 (protocadherin gamma subfamily A, 12)
- FAM81B (family with sequence similarity 81 member B)
- RP1 (RP1 axonemal microtubule associated)
- CHP2 (calcineurin like EF-hand protein 2)
- GNLY (granulysin)
- CARD14 (caspase recruitment domain family member 14)
- CHADL (chondroadherin like)
- MFSD2B (MFSD2 lysolipid transporter B, sphingolipid)
- MRPL9 (mitochondrial ribosomal protein L9)
- MYEOV (myeloma overexpressed)
- SP140L (SP140 like nuclear body protein)
- APOBEC3G (apolipoprotein B mRNA editing enzyme catalytic subunit 3G)
- STYXL2 (serine/threonine/tyrosine interacting like 2)
- ART3 (ADP-ribosyltransferase 3 (inactive))
- ANGPTL8 (angiopoietin like 8)
- LCAT (lecithin-cholesterol acyltransferase)
- C1orf87 (chromosome 1 open reading frame 87)
- ELF4 (E74 like ETS transcription factor 4)
- RHBDL1 (rhomboid like 1)
- UTS2B (urotensin 2B)
- CTXN2 (cortexin 2)
- ETV7 (ETS variant transcription factor 7)
- VSTM1 (V-set and transmembrane domain containing 1)
- CFAP61 (cilia and flagella associated protein 61)
- HRH4 (histamine receptor H4)
- VPS35 (VPS35 retromer complex component)
- ADORA2B (adenosine A2b receptor)
- RBM8A (RNA binding motif protein 8A)
- GABARAP (GABA type A receptor-associated protein)
- LTB4R (leukotriene B4 receptor)
- ITGA4 (integrin subunit alpha 4)
- BRME1 (break repair meiotic recombinase recruitment factor 1)
- SMARCD2 (SWI/SNF related BAF chromatin remodeling complex subunit D2)
- TXNDC11 (thioredoxin domain containing 11)
- FDX2 (ferredoxin 2)
- PTPRM (protein tyrosine phosphatase receptor type M)
- RORC (RAR related orphan receptor C)
- CRHR1 (corticotropin releasing hormone receptor 1)
- SRCIN1 (SRC kinase signaling inhibitor 1)
- NEDD8 (NEDD8 ubiquitin like modifier)
- DPY30 (dpy-30 histone methyltransferase complex regulatory subunit)
- RBMX (RNA binding motif protein X-linked)
- CATSPER2 (cation channel sperm associated 2)
- LPAR2 (lysophosphatidic acid receptor 2)
- DHX38 (DEAH-box helicase 38)
- CMTR1 (cap methyltransferase 1)
- PITRM1 (pitrilysin metallopeptidase 1)
- SIGMAR1 (sigma receptor chaperone 1)
- EMSY (EMSY transcriptional repressor, BRCA2 interacting)
- FIRRM (FIGNL1 interacting regulator of recombination and mitosis)
- NEK11 (NIMA related kinase 11)
- CLK3 (CDC like kinase 3)
- ALDH7A1 (aldehyde dehydrogenase 7 family member A1)
- TTC28 (tetratricopeptide repeat domain 28)
- C11orf71 (chromosome 11 open reading frame 71)
- VWA5B1 (von Willebrand factor A domain containing 5B1)
- ZNF335 (zinc finger protein 335)
- STK33 (serine/threonine kinase 33)
- SLC66A2 (solute carrier family 66 member 2)
- NSMCE2 (NSE2 SUMO ligase component of SMC5/6 complex)
- APOC1 (apolipoprotein C1)
- ANKRD61 (ankyrin repeat domain 61)
- GADD45B (growth arrest and DNA damage inducible beta)
- INHA (inhibin subunit alpha)
- COQ10A (coenzyme Q10A)
- POLH (DNA polymerase eta)
- DACT2 (dishevelled binding antagonist of beta catenin 2)
- SOD1 (superoxide dismutase 1)
- MTAP (methylthioadenosine phosphorylase)
- RPL11 (ribosomal protein L11)
- ACMSD (aminocarboxymuconate semialdehyde decarboxylase)
- PUSL1 (pseudouridine synthase like 1)
- MX1 (MX dynamin like GTPase 1)
- KIFC2 (kinesin family member C2)
- TNC (tenascin C)
- TCFL5 (transcription factor like 5)
- OBSL1 (obscurin like cytoskeletal adaptor 1)
- MYCN (MYCN proto-oncogene, bHLH transcription factor)
- TNIP1 (TNFAIP3 interacting protein 1)
- TMX2 (thioredoxin related transmembrane protein 2)
- TNRC6B (trinucleotide repeat containing adaptor 6B)
- INPP5A (inositol polyphosphate-5-phosphatase A)
- HS6ST1 (heparan sulfate 6-O-sulfotransferase 1)
- PPP1R10 (protein phosphatase 1 regulatory subunit 10)
- GPATCH1 (G-patch domain containing 1)
- NUP42 (nucleoporin 42)
- JARID2 (jumonji and AT-rich interaction domain containing 2)
- FASTKD2 (FASTK mitochondrial RNA regulator 2)
- RLN2 (relaxin 2)
- KCTD2 (potassium channel tetramerization domain containing 2)
- PLD1 (phospholipase D1)
- PDK3 (pyruvate dehydrogenase kinase 3)
- KBTBD2 (kelch repeat and BTB domain containing 2)
- MAN1B1 (mannosidase alpha class 1B member 1)
- AP2B1 (adaptor related protein complex 2 subunit beta 1)
- SLC68A1 (solute carrier family 68 member 1)

Set: RARG
retinoic acid receptor, gamma. This gene encodes a retinoic acid receptor that belongs to the nuclear hormone receptor family. Retinoic acid receptors (RARs) act as ligand-dependent transcriptional regulators. When bound to ligands, RARs activate transcription by binding as heterodimers to the retinoic acid response elements (RARE) found in the promoter regions of the target genes. In their unbound form, RARs repress transcription of their target genes. RARs are involved in various biological processes, including limb bud development, skeletal growth, and matrix homeostasis. Alternatively spliced transcript variants encoding different isoforms have been found for this gene. [provided by RefSeq, Aug 2011] (NCBI Entrez Gene Database, 5916)
